Organism: Homo sapiens
Source: CM4AI KOLF21J CRISPRi Gene Perturbation Atlas, Harmonizome

Up-regulated genes (205):
ADAMDEC1, ADGRD2, AHSG, ALPK2, AMN, ANKRD13D, ANXA2R, APOF, APOLTP, ARHGEF11, ASB15, ATP13A5, ATP6V1E1, AVL9, BLNK, BTNL2, BTNL9, C1orf105, C6orf58, CABP4, CABP7, CACNG1, CARNS1, CASS4, CCDC27,
CCL19, CD6, CD69, CD80, CDC50B, CDH17, CDKN2A, CFAP97D1, CFAP97D2, CGB7, CHIT1, CHRD, CIMAP1C, CIMAP2, CKM, CLDN14, CLDN34, CLEC14A, CLPX, CLRN2, CLXN, COXFA4L2, CPSF4L, CRHBP, CRYBA1,
CYP2A6, DMRTA2, DMXL1, DRC5, EHBP1L1, EMILIN1, ENC1, EPGN, EPHA3, FAM131C, FAM217A, FBXO39, FGF23, FGR, FILIP1, FOXA1, FXN, G3BP1, GALR2, GBP3, GFRAL, GIPR, GJB2, GLYATL3, GMNC,
GNB4, GPR6, GRAP, GSTM5, H3-5, HARS2, HBG1, HFM1, HHATL, HMX1, HSF4, HTD2, HTR3C, HTRA4, IL10RA, IL17D, IMPG1, INO80D, INTS12, IQCK, IRX1, ITGA8, KLRK1, KRTAP8-1, LCNL1,
LOXL4, LRRC66, LRRTM1, LRTM2, LST1, LY6G6C, LY6L, MAGED1, MAP4, MICOS13, MMP12, MMP20, MPPED2, MS4A1, MUSK, MYL2, MYOM3, MYOZ2, MYPN, MYT1L, NANOS2, NEK1, NIM1K, NOP14, NPC1L1,
NT5C1B, NUTM2A, NUTM2F, OR2A2, OR52P1, OR56B1, ORM1, OTC, PADI6, PAPSS2, PAX2, PEAR1, PI4K2B, PKP1, PLGLB1, PLPP4, PLVAP, PLXNB3, PNPLA1, POLR2M, POPDC2, PPP1R3A, PRICKLE4, PROK2, PSG3,
RFPL3, RGPD4, RNF224, ROBO4, ROM1, RPE65, SCGN, SCNN1B, SEC14L3, SERPINA1, SESN3, SH2D1B, SH3GLB1, SH3TC2, SHBG, SIPA1L3, SLC22A10, SLC23A3, SLC25A47, SLC38A12, SLC38A3, SLC38A5, SLC38A8, SLC5A1, SLCO6A1,
SLN, SLX1B, SMLR1, SNU13, SPACA5, SPINT3, SPRR1B, SRGN, SRPX2, ST18, SULF1, TAL2, TAS1R2, TAS2R5, TBX1, TCAF2, TEAD3, TLR1, TMPRSS11A, TPH1, TREML1, TRIM29, TRPM8, UBXN2A, UGT2B4,
WIPI1, WNT11, ZC3H11B, ZNF366, ZXDA

Silenced gene: KPNA3
